Urothelial carcinoma in situ C0334267 human GSE3167 sample 229
Homo sapiens, Enrichr library Disease Perturbations from GEO

Study: GSE3167
Set type: genes differentially expressed in disease samples or models against controls
Resource: http://www.ncbi.nlm.nih.gov/geo/

Up-regulated or higher (380):
A2M, ABCD3, ACKR1, ACKR3, ACTG1, ACTR3, ADAMTS1, ADAMTS9, ADM, ADPGK, AKAP12, AKR1B1, ALAS1, ALDH1A3, ANP32B, ANXA1, ANXA2, ANXA5, APOLD1, AQP3, AREG, ARF4, ARID5B, ARPC2, ASAH1,
ATF3, ATP1B3, ATP2A2, ATP5F1A, ATP5ME, AVPI1, B2M, BASP1, BDKRB2, BHLHE40, BTG1, BTG2, CALM2, CAMK2N1, CCL2, CCN1, CCN2, CCNL1, CCT2, CCT5, CD24, CD53, CD55, CD93, CDKN1A,
CEBPB, CEBPD, CFL1, CHSY1, CLCA4, CLDN4, CLTC, CMTM6, COL1A2, COL3A1, COL4A1, COL6A3, COPB1, COX6C, COX7A2, CRISPLD2, CTSC, CXCL1, CXCL10, CXCL14, CXCL2, CXCL8, CXCR4, CYB5R3, CYFIP1,
DBI, DBT, DDIT4, DDX21, DDX5, DHX15, DKK1, DSP, DUSP1, DUSP2, DUSP5, DUT, DYNLT3, EEF1A1P9, EEF1B2, EGR1, EGR3, EIF1, EIF1B, EIF4A3, EMP1, EPHA2, ETS2, F3, FABP5,
FHL2, FILIP1L, FKSG49, FOS, FOSB, FSTL1, FTH1P5, GABARAPL3, GAGE12E, GAGE12I, GAGE5, GAGE8, GDF15, GEM, GGA1, GJA1, GNL3, GOLPH3, GPRC5A, GSTM2, GSTM3, GTF2IP1, H2AZ1, HAUS2, HBA1,
HBB, HBEGF, HCLS1, HERPUD1, HIF1A, HILPDA, HLA-A, HLA-C, HLA-DPA1, HLA-DQA1, HLA-DRB1, HLA-DRB5, HMGB1, HMGN1, HNRNPA1, HNRNPA1P10, HOPX, HSP90AA1, HSPA1A, HSPD1, HUWE1, HYOU1, IDH1, IDI1, IER2,
IER3, IER5, IFI30, IGFBP3, IL1B, IL2RB, IL6, IL7R, IRAK1, IRF6, ITGA5, JOSD1, JTB, JUN, JUNB, JUND, KARS1, KLF2, KLF4, KLF6, KPNA2, KRT17, KRT18, KRT20, LAPTM4A,
LASP1, LDHA, LIF, LMCD1, LOC100286895, LOC100505584, LOC728825, LUM, LYPD3, LYZ, MAFF, MAGED1, MAPK6, MAT2A, MATR3, MCL1, MIR1244-3, MIR21, MIR22HG, MKNK2, MMP1, MMP3, MORF4L1, MORF4L2, MT1E,
MT1F, MT1H, MT1HL1, MT1X, MT2A, MTCH1, MX2, MYC, MYD88, NACA4P, NAMPT, NARS1, NDRG1, NDUFB1, NDUFC2, NFE2L2, NFIL3, NFKBIA, NNMT, NPM1, NR4A1, NR4A2, NR4A3, OAZ1, ODC1,
OLFM4, OPHN1, PABPC1, PABPC3, PDLIM1, PELI1, PFKFB3, PHLDA1, PIK3C2B, PITPNB, PLA2G2A, PLAT, PLAUR, PLPP3, PLS3, PMP22, PMPCB, PNP, PNRC2, POLR1G, POMP, POSTN, PPP1CC, PPP4R1, PPT1,
PRR11, PSMB4, PTGES3, PTGS2, PTMA, RAB5IF, RAI14, RAP1B, RARRES1, RBMX, RCAN1, RFTN1, RGCC, RGS1, RGS2, RHOB, RLIM, RND3, RPL24, RPL27, RPL27A, RPL31, RPL34, RPL36A, RPL37,
RPL37A, RPL38, RPL39, RPL9, RPN2, RPS13, RPS20, RPS21, RPS25, RPS27, RPS27A, RPS28, RPS29, RPS7, RPSA, RTN4, S100A2, S100A8, S100P, SARAF, SAT1, SCD5, SDCBP, SEC61B, SELENOP,
SELL, SERINC5, SERPINB5, SERPINE1, SFN, SGK1, SH3GL3, SHC1, SIK1, SLC12A7, SLC19A2, SLC20A1, SLC25A16, SMG1P5, SNRPG, SPARC, SPINK1, SPRR3, SPRY1, SRGN, SRP9, SRSF2, STAU1, STC1, STRAP,
SUB1, SUMO2, TACSTD2, TAP1, TBC1D3H, TCTN2, TFRC, TGFBI, TGIF1, THBD, THBS2, TINAGL1, TIPARP, TM4SF1, TMA7, TMEM147, TMEM97, TMSB10, TMSB4X, TNFAIP3, TNFRSF21, TOB1, TPMT, TRIB1, TSC22D1,
TSC22D3, TUBA1A, TUBA1B, TUBA1C, TUFT1, U2AF1, UBA52, UBC, UBE2E1, UCP2, VAPA, VCAM1, VEGFA, VIM, VOPP1, VPS4B, VWF, WDR45B, WEE1, XBP1, YWHAB, YWHAQ, YWHAZ, ZFAND5, ZFP36,
ZFP36L2, ZMPSTE24, ZNF236, ZNF331, ZNF721

Down-regulated or lower (220):
MYLK, IGFBP2, PLBD1, PKM, NACA, TNFSF10, CYAT1, LOC652493, CYP4F12, MAT2B, RPLP1, SMTN, ECHS1, TMPRSS4, PTPRO, FBP1, HMGCL, COL6A2, RING1, LDHB, RPL19, ATP5PD, IFITM2, EIF4A2, RPL12,
RPL13, WDR83OS, PPP2R1A, HINT1, PRDX1, PNPLA2, KIFC3, IGK, PLP2, ELAVL3, ADIRF, RPL17, HMX1, SLC25A6, SELENOW, DCN, DTX4, RPL10A, COX6A1, LPP, GNAS, GIT1, LGALS3BP, IGKC, SLC1A5,
BCAP31, CSTB, RPS5, PKD1P1, IGHG2, FAM162A, NSA2, EEF1A1, ATP5F1B, RPL22, SNX15, KDM5C, NPIPA1, CST3, ALDOA, ATP5MG, UPK1A, RPL7A, SLPI, RPS15, CD74, IGLL3P, SIRT2, UNC5B, ACTG2,
PSME1, RPS6, ACTC1, TSPAN1, IGLV1-44, FLNA, RPS9, IGLC7, ATF4, RPL32, MYL9, PRKCSH, RPS18, ARVCF, RPL18AP3, COX8A, UPK3A, ACTB, S100A11, RPL41, RPL8, ID1, IGL, RPS4Y1, MYO9A,
RPL13AP6, RPLP0P6, ASS1, CHCHD2, YBX1, RPL13A, GRIK5, IFITM3, HLA-B, ITM2C, RPS3, GAPDH, EEF1G, RPS17, GIPC1, FXYD3, HSPB1, P4HB, NDUFB8, CSRP1, FABP4, SNHG32, RPL6, EIF3D, IGKV1OR2-108,
DHRS2, GABARAP, TRIOBP, EEF2, RPS24, TSPO, RPS4X, RPS14, MUC1, GPI, UGT1A4, CD63, RPS14P3, ACADVL, COX4I1, PLXNB2, PHB2, CAT, ATP6V1G1, ANXA8, GPX4, IGLV2-23, SYNM, TPM1, RPL23A,
CTSD, NPC2, RPL35, PSCA, RACK1, GSTP1, GRN, MIF, TUFM, ABHD17A, CD81, CAPNS1, ILK, GPX3, HMGCS2, RPS15A, TUBB, LCN2, GNB2, TNFAIP2, WFDC2, DUOX2, FAU, RPL4, TPI1,
TMBIM6, RPLP0, UQCRQ, SRP14, FCGBP, ATP6V1F, ERP29, RPS11, RPS19, RAB25, BTF3, CNN1, IGFBP4, RPS3A, RPL18, GPX2, APOL1, ACTA2, TAGLN, LGALS3, KRT13, DES, PPIA, PTGDS, GNAI2,
PCP4, EIF3K, HSP90AB1, PCBP1, RPL29, RPL3, PFDN5, HPGD, NDUFA13, MYH11, EGLN2, TXNIP, RPS2, S100A6, MLIP, CD9, RPS12, AKR1C2, PFN1, RPL15
